# CNOT3 (DataSet_03_340)

Organism: Homo sapiens
Source: KnockTF
Method: differential expression after knockdown or knockout of a transcription factor or cofactor; direction is not given

Most changed genes, in the source's order (500):
GPR146, CCL20, JCHAIN, UGT2B17, MSTN, LYZ, PDCL2, LOC100131496, ZNF257, SPATA1, PSORS1C3, ZFP2, MYH6, UCA1, MAGEE2, EGFEM1P, FBXO27, DEFB114, LRCH2, GARIN2, SPZ1, LINC02915, SUN3, EVI2B, KRT15,
TAS2R8, ASIP, IFNA10, ZNF600, CAPN14, ENPP6, CDH12, TSLP, ACMSD, PROM1, PSMA8, IGFL1, SSX2B, HTN3, CLEC5A, IL13RA2, MMP12, PPBP, PTPRZ1, TRIM71, IL9, MAGEB6, IL7, NYNRIN, SBSN,
KERA, DLEU7, DCAF12L1, CD1D, OIT3, FHL5, ZNF649, SHISA2, HTR1B, FREY1, GPX7, COX8C, OR2C3, IL17F, AFM, GABRA6, SCGB1A1, EEF2KMT, SNHG10, CCDC102B, MSH4, CXCL9, IRX1, CHRDL1, PRSS37,
TRPC5, HCG4, CDA, ADAM3A, UMODL1-AS1, SCGB2A2, CAV3, CALY, FGF9, MRC1, TCERG1L, OR51I1, DOCK8-AS1, FGB, CLEC2L, DYDC2, SMTNL2, ZSWIM2, RAG2, IL21, KCNA10, CRYBA1, SGCG, NEBL, MAGEA11,
CCR8, ZCWPW2, KRTAP2-1, KIAA0087, DNAJB8, PGBD5, EMILIN3, GLRA1, ADH1A, RPE65, C1orf87, CHAT, FMO1, H3C11, CUBN, IRGM, SERPINB3, ADAM2, MUC7, ECM2, KRTAP3-3, SPEM1, DACT1, FAM151A, PABPC4L,
PLXNB3, CCL4, CCL1, IZUMO1, C3orf62, RTN4RL2, PCK1, SERPINB7, FSCB, SLITRK1, SOD3, DPY19L2P4, PROC, MGC16025, ANP32CP, SPESP1, PCDH8, IRGC, FUT5, EFNA3, CKM, PCDHGC5, LILRA6, ACTL7B, ANXA10,
STYXL2, SLC26A8, NNAT, CORO2B, IQCF5, PXDNL, SMPD3, TRPC3, MTHFD1L, ABCG5, CAPSL, PABPC5, ARMC2, PDILT, FGG, IFNA8, BTNL2, CXCR2, FMO6P, CCDC89, SIAH3, IZUMO4, RXRG, GALR2, CCDC81,
IL17B, CPB2, CTAGE11P, LINC01600, FMO9P, SNAI3, H3C8, ZNF876P, POU4F3, PSG7, DEFA5, GABRA1, ABCD2, RTP4, OR12D3, VSTM1, C1QB, DMP1, MLNR, FGA, SLC26A3, CD8A, ALPP, FCAMR, TNNC2,
NEURL3, DSCR4, TLX3, OPTC, SYT14, GLRA3, NLRC5, WSCD2, C15orf32, LEP, MYH2, GFI1, PEG3-AS1, MYH4, ENHO, MRGPRF, DSC1, ADAMTS16, PTH, GALNTL6, PRMT6, GAL3ST3, NDN, PNLIPRP2, LYPD1,
REM1, MUSK, ZSCAN23, ACTR3C, LORICRIN, KRT35, EBI3, SLC35F4, SCGB1D1, IMPG1, CIDEA, INGX, GIPC2, RNASE6, SLC14A1, NKX6-2, LINC01554, MEPE, GTPBP10, RNF217-AS1, HESX1, KCND2, ALOX12P2, RNF152, HMCN1,
LAIR2, KBTBD12, SNX31, SYP, TREM2, NHERF2, FAAH2, HS3ST3A1, FAM153A, CD69, SLFN12, LY6K, NPY6RP, VPREB1, SYNPR, C8orf34, TCL1B, CLEC1A, VN1R2, COL15A1, BCL2A1, LOC100130452, ART5, CDH13, PLA2G1B,
MAEL, STAP1, KCNA2, GPR75, TECRL, ZNF713, NXPH1, GAS1, ADGRL4, TMEM151A, PLB1, EMX1, YPEL4, MBL2, DUSP5, MYBPC2, LOC100132077, RIMBP2, KCNE5, ELOVL3, VNN1, IL23A, SH3GL2, ISM2, NOD2,
P2RY13, NOXO1, SLC30A10, TSTD1, MSI1, KLHL11, MTNR1A, ASZ1, SLC46A2, SOST, RNASE11, OR6B1, KAAG1, GABRR3, CRCT1, RAB40A, RIPPLY1, KRT73, CTF1, OR1J2, ANP32D, TDRD5, CLEC12B, SPHKAP, RP1L1,
UROC1, UBXN11, SLC6A18, COL28A1, PROK2, LIM2, VN1R1, LCN12, AADACL2, CHP2, AGAP9, RPRML, ZNF296, CRYGC, TDRD9, ABCA13, C20orf144, HIGD1B, TEX13B, GZMB, ADAMTS2, CLDN4, DUSP26, ZNF157, OLFML1,
DRD1, CTNNA2, AQP10, LPAL2, IP6K3, EMCN, ACSBG1, TNFSF18, TBC1D10C, F13B, HYAL4, HYMAI, KRT222, ARHGAP36, C6orf163, CNTN3, CD72, TMPRSS12, LCE1B, SPMIP2, TRIM17, GPR158, FLG, SLC6A17, SLC18A1,
FCHSD1, HK2, ADH1C, MUCL1, SCUBE2, EMILIN1, KIR3DL1, MGC27382, CD300C, CCL8, CNTFR, ZNF574, SCG3, PPEF2, CYP4F8, CMTM2, KCNJ1, CYYR1, HSD17B2, TASL, GAPT, BSN, GPC4, SST, MTNR1B,
NTN1, NRG3, PGLYRP1, ZNF732, RETNLB, NME5, SORCS2, GABRA3, SULT1E1, AKAP14, DSG4, DYNLRB2, DKFZp434L192, UBE2QL1, LRP1B, FAM13C, NKX2-2, HBZ, CD33, RP1, GIMAP7, FTHL17, DEFB125, ST6GALNAC1, PHYHIP,
GABARAPL3, PLN, CBLN2, TMEM150B, TAS2R5, NLRP7, BATF, B3GNT8, LGALS12, PRSS55, IL2RA, IFNA5, RNASE7, KRT71, VAT1L, MYBPH, FRMD1, SPINK2, CRABP1, KRTAP1-5, SVOPL, NLRP14, PATE2, ARSI, LRRTM2,
SLC6A5, TIPE3, DCX, TTTY11, RPTN, CIB3, DIRAS2, HHIPL1, TMEM26, SMCO1, KRT14, INSC, TRAT1, ICAM4, LTB4R2, ZNF662, ALX3, DPH3P1, ABCG8, C2CD4A, SNTN, NLRP6, CYP2A13, GLTPD2, SPOCD1,
ARID3B, TEKT2, SRRM5, KRT13, OR2M4, ROPN1B, BAAT, FSCN3, CCDC140, ZSCAN12P1, CELA1, RGS9, GXYLT1, KIAA0408, RXFP1, ADGRD1, CDKN2B-AS1, HMX2, TGM7, NR2E1, WBP2NL, KCNAB3, CRLF1, CYP11A1, PRPH2
